Organism: Homo sapiens
Source: Enrichr library L1000 Kinase and GPCR Perturbations
Set type: genes differentially expressed after knockdown, knockout, mutation or overexpression of the named gene
Resource: https://clue.io/

Up-regulated or higher (300):
ADAMTS20, ADCY8, ADCYAP1R1, ADGRG1, AFF4, AGBL3, AKT2, ANKS1B, AP5Z1, APBA1, AQR, ARFGEF2, ARID4B, ARL2BP, ARSB, ATF7, ATP6V1D, ATP7B, ATXN7L1, AVPR1A, B4GALT1, BLTP1, BMP6, BMP8B, BTN2A3P,
BTRC, CACFD1, CACNB2, CASP9, CCDC144A, CCDC57, CCR4, CCT6B, CDKN2D, CEP162, CEP41, CFAP43, CHRNB4, CLTCL1, CNTNAP3B, COX5B, CRABP2, CRYBG2, CTAGE1, CTDSPL, CTH, CYP2C19, CYP3A43, DDX54, DELEC1,
DEPDC5, DGCR8, DKFZP434C153, DMPK, DNAAF8, DOT1L, DPH5, DPY19L1P1, DRD3, DSTYK, DTNB, DUX4L8, EDEM2, EDN2, EIF3F, ELK4, EML2, ENOX1, ENTPD7, ENTREP2, EPB41, EPB41L4A-DT, EPM2A, ESS2, ETAA1,
FAM153A, FAM182A, FAM204A, FBXW10B, FEM1B, FETUB, FKRP, FLT3LG, FNDC8, FTL, GAB1, GABRR1, GALR2, GATA1, GCGR, GDF11, GFM1, GH2, GHSR, GLYAT, GM2A, GNAT3, GOLGA6A, GPATCH4, GPR135,
GPX5, GRIA4, GRM5, GSPT1, GTPBP10, GYPE, H2AC15, HCRTR1, HGFAC, HMGCS1, HNRNPA1, HOXA3, HOXA6, HPS1, HRH4, HSF2, HSPA1L, IDI2-AS1, IFNA10, IFNA8, IL11, IL5RA, IRGC, ITGB1, JMJD7,
KCNA10, KCNC2, KCNG1, KCNJ4, KCNJ9, KDM4C, KDM8, KLF1, KLHL11, KLHL18, KLKB1, KPNA5, KPNA6, LAMA4, LATS1, LCOR, LINC00837, LLPH, LOC1720, LOC284244, LPA, LPCAT3, LRIT1, LRP2BP, LSS,
LY6G6E, MAGEB3, MAPK4, MARK1, MASP1, MCF2, MCM3AP, MIA2, MIF, MINDY2, MLLT10, MPIG6B, MPL, MR1, MRPS18C, MS4A2, MSH3, MTNR1B, MYCT1, NAA11, NAA60, NAA80, NDUFAF7, NEURL1, NOSIP,
NUP214, OGFOD2, OMP, OR2B2, OR2B6, OR7E24, OSBP2, PADI4, PCDHA2, PCYT1B, PDCL, PDE3A, PEX12, PKD2L2, PKM, PLA2R1, POFUT2, POLR2A, POU6F1, PPARA, PPEF2, PRCP, PRDM9, PRKACG, PROZ,
PSMD9, PTK6, PTPRB, PVT1, QTGAL, R3HCC1L, RAB11FIP5, RAB33B, RAB40A, RAB8A, RAD21L1, RAD54L2, RARB, RARS2, RBM34, RBM48, RBMXL2, RETN, RGS12, RHOV, RIMS1, RIMS2, RPAIN, RPL12, RPL13A,
RPL27A, RPL35, RPL4, RPL8, RPS3A, RPS6, RPS8, RRN3P1, SAA3P, SBF1, SCAND2P, SCARF1, SCNN1D, SDC1, SEMG2, SLC38A7, SLC4A10, SLC4A5, SMG6, SNRK, SNTB2, SNX15, SOX15, SPEF1, SPSB3,
SSX3, STEEP1, SULT2A1, TAF6L, TAS2R4, TDRKH, TEF, TESPA1, TEX11, TEX15, TIGD6, TLL1, TLL2, TLX2, TM9SF3, TMEM80, TP53TG1, TRMO, TTC38, TXNRD1, UTF1, VCPIP1, VPS53, VWA7, XYLB,
ZBTB33, ZFX, ZFYVE9, ZKSCAN8, ZNF132, ZNF154, ZNF23, ZNF234, ZNF268, ZNF3, ZNF384, ZNF460, ZNF507, ZNF518A, ZNF549, ZNF552, ZNF556, ZNF770, ZNF780B, ZNF8, ZNF80, ZSCAN2, ZSCAN5A, ZSWIM1, ZXDB

Down-regulated or lower (300):
SLC25A30, EPS15L1, SOCS3, PRAMEF12, KCNA1, TYMS, CHD1L, BRME1, MAU2, BAZ2A, DICER1, HNRNPA3, GPR32, MT4, FRMD8, TFDP3, USP12, ALG3, GLB1L2, RECQL4, CTNNA3, OR3A1, KLK15, PARL, ELOVL5,
IQSEC2, RGS6, XCR1, SNX6, ARHGAP26, TCP10L3, KCNS1, SLC28A2, KRT84, FGF22, ZNF41, TIMM9, CADM3, NIPSNAP1, DIAPH1, HGC6.3, CNGB3, PPIAL4A, TSSK1B, DOC2A, ARMCX4, GSN-AS1, SLC9A7, EFCAB11, ACKR2,
CDKL5, RPA2, SMC2, CABP5, PAPPA2, BPY2, HNRNPA3P1, TMCO1, RAPGEF1, GP6, RPA4, SCIN, RAB40AL, MMP24, RMND5B, RACK1, KIRREL1, LOC730227, AGK, COX10, CDK3, PREX2, GPR31, P2RX2, ZNF257,
MTMR10, ATXN3L, TIMP1, C22orf46P, AMELX, P2RY4, RAD51B, SLC34A1, CRHR1, ICOSLG, OPN1SW, GJA8, ETV3, NCR1, SEC14L4, HNRNPR, PPP1R2C, MTNR1A, DENND2D, DSCC1, ELOA2, KXD1, SNX29, SRC, RFC4,
PRMT5, ZMYM3, AKAP6, SETDB1, KRT35, WDR62, NPY2R, CRYBG1, CCKAR, DUS4L, KRT8, HTR3B, SPINT3, CUL3, PHF24, WNT1, RGR, SMG5, SLC9A3, POLQ, ZNF839, RIBC2, KLHL29, MC3R, KRT37,
EYA3, CNGB1, SCN8A, HLA-DRB4, RPS25, WDR46, SLC5A4, MC2R, BRD7P3, CMKLR1, UNC93A, FAM224A, LMAN2, MRPL57, ATG4B, SCGB1D1, XRCC3, PTPRJ, KCNH1, NPC1, DBF4B, SLC1A7, DPY19L1, PCBD1, DMC1,
BTBD7, POU3F1, OPRM1, FFAR3, ZNF235, CEP295, PRKY, KRT83, RHBDF2, L2HGDH, CHRNB3, GPR132, KCNQ3, KLK13, GGA3, PRO2964, MYO7B, HNRNPD, GPATCH2L, PPAN, USP27X, ADAM5, PPP1R3A, KIAA0509, ADRB3,
ACHE, FOXD2, CEP15, CBL, IL1RAPL2, DNAJA4, KIF24, SOX21, CD5, CGREF1, SPAM1, PRSS53, COPE, KLF17P1, PBOV1, NCKIPSD, TEX13A, UBA52, HOXB8, CACNB1, RNF186, CCL7, CCZ1, COL19A1, DNPEP,
TACO1, ARPC1B, PRAMEF11, KCNAB3, JAK3, CNKSR2, ANAPC1, PPIA, EMX1, SOX14, THTPA, TBC1D1, ADRB1, ACTR5, AFF2, BRCA2, SOCS1, ENOPH1, ASIP, KMT2A, EXOC7, KRT38, KLHL28, KRTAP1-3, MYOZ3,
DNAH17, CYP2F1, ZC3H7B, ABI2, CENPO, POLH, PHC3, ASIC2, CD47, ZIC4, ZNF771, ADAM18, OR10J1, MKRN7P, POU6F2, USP2, ID2B, OR1A1, TEX10, STRN3, TTTY14, TBX4, ALOX12B, NKX3-2, GRAP,
OR10C1, RPGRIP1, TBL1Y, GABRA4, ATAD5, TCP10L, PRX, MYH14, CCT8L2, USP29, CDKL2, ZNF682, WNT16, SLC18A3, KCNA2, DDR1-DT, TAS2R9, EIF4G1, UTY, LOC57399, ATP5F1E, INTS14, FOXL1, IL17A, AP4M1,
DVL3, LINC01558, LMAN1L, ALLC, OR7C1, RASGRF1, NFATC1, NUSAP1, CD22, SIRT5, POU4F2, HNF1A, ERP44, BTNL2, ADCY10, DNMT3A, ADRA2B, RAPSN, EPO, USP22, EIF1B, NF1, PDE6A, TIMELESS, ZBTB7A

Set: BMPR1A knockdown 96h MCF7
